DYNLL1
Homo sapiens, Harmonizome dataset LINCS L1000 CMAP CRISPR Knockout Consensus Signatures

dynein, light chain, LC8-type 1. Cytoplasmic dyneins are large enzyme complexes with a molecular mass of about 1,200 kD. They contain two force-producing heads formed primarily from dynein heavy chains, and stalks linking the heads to a basal domain, which contains a varying number of accessory intermediate chains. The complex is involved in intracellular transport and motility. The protein described in this record is a light chain and exists as part of this complex but also physically interacts with and inhibits the activity of neuronal nitric oxide synthase. Binding of this protein destabilizes the neuronal nitric oxide synthase dimer, a conformation necessary for activity, and it may regulate numerous biologic processes through its effects on nitric oxide synthase activity. Alternate transcriptional splice variants have been characterized. [provided by RefSeq, Jul 2008] (NCBI Entrez Gene Database, 8655)

Link: https://ncbi.nlm.nih.gov/gene/8655
Set type: gene perturbation
Association: gene-gene associations by differential expression of gene A following perturbation of gene B
Measurement: gene expression by L1000 assay

Increased expression (250):
S100A8, SPRED2, LGALS1, MAP7, APOD, EEF1A2, DNAJA3, BCHE, S100A9, RXRA, HOPX, LMO3, NXN, HLA-DQA1, FASN, VEGFA, IL32, POLR2L, LTF, TIMP3, PON3, PAPSS2, ANXA6, MICAL2, BEX3,
LPAR1, LRRC17, POSTN, COL1A2, CNN3, GJA1, ZIC1, GPX3, ARPP19, MT1E, GSTA4, BNIP3, GLUL, PMP22, FAM3C, SPART, HMG20B, PIN1, COL3A1, PDAP1, S100A6, CXCL10, EMP3, PAM, SOD2,
SORD, CHI3L2, IL2RB, RASGRP1, RGS16, KANK2, PAX6, GSTM3, CTSK, MEIS2, ABHD17A, XPO7, BCL2L1, BSG, EHD2, PDLIM3, CILP, MFAP2, CAV1, ISLR, KLHDC3, DHCR7, CP, FXYD1, ANGPT1,
ELANE, TMEM158, RAPSN, FAM30A, PPIC, CA11, TCEAL9, DNAJC12, HBD, RHOBTB3, MNAT1, HLA-B, PSD3, POLR2J, SLC39A6, CSF2RB, MT3, SMYD3, COG5, PLA2G2A, COLEC12, CD99, HLA-C, RNASE1, FIS1,
CST6, PDGFRA, TCF12, GATA2, SEMA3C, AZGP1, CCL2, ANP32E, PYCR1, ACSL1, NRIP1, VSIG4, ELOVL5, SUB1, NME4, FAM117A, DLEU1, SNX7, DMPK, NAMPT, PPP3CB, PHLDA2, FAM193B, MXRA7, YME1L1,
CASP10, BCAT2, RABAC1, HOMER3, VPS45, MYL1, PCDH9, PDGFRL, GFAP, GRIA2, PLA2G4C, HDC, RNH1, PRG2, PIK3R1, LSM7, SCUBE2, UBE2M, ANXA2, HSPB6, TTC3, CDO1, RHOC, NELFCD, TUBB2A,
TNFAIP2, CD14, ADARB1, UBL3, XCL1, MEOX2, ACO1, SNCAIP, TIMM22, B4GALT5, MB, LSS, DENND2B, P4HB, PBXIP1, NISCH, CDC34, CD151, LIMA1, GZMH, CDC20, ZNHIT1, CFH, CHRNA1, SPINK2,
TMEM147, ME1, KDM5D, ANP32A, TPD52L2, PLS3, CA12, PCBP4, EIF1AY, MT1F, UQCC1, AQP4, CALR, STX10, ALOX5, TENT5A, PSMD3, STAT5B, ITGAE, BTN3A1, TMCC2, KLHDC10, HDDC2, COL4A5, GDPD5,
SCRG1, ASMTL, PILRB, DPT, FBN1, AKT1, DDR2, TDO2, OSR2, RAB25, CSRP1, CLC, TSPAN4, GANAB, NDUFA3, HOXB2, SLC17A9, GCLC, GPM6A, BLVRB, KMO, SLC38A10, COPE, DAD1, FBLN5,
DPM3, PFN2, KRT1, NAV3, KAT2B, NMB, SV2B, B4GALT3, PDK2, COMT, TBC1D9B, CKM, SDF4, ACACA, MRPS12, PRR5, FABP7, NOTCH2, RPS5, ADAM9, TIPRL, CXCL9, GET1, CADPS2, TSKU

Decreased expression (250):
BAMBI, HSPA1A, TSPAN8, GALNT6, HSPH1, SORL1, SMC1A, AOC1, TMX4, TACSTD2, C2CD5, VAMP8, SPINK1, LGALS13, KRT8, MSLN, TGFA, INSR, TM4SF1, CXADR, NPTX2, DEFB1, NUDT4, CXCR4, HOXC6,
MELK, SLC3A1, MMD, SERINC5, SH3BP4, NHS, PDCD4, LRRFIP1, HSPD1, AQP3, FOSB, RFC5, FOLR1, TRIM29, SMYD2, SERPINB5, TNFSF13B, ZFP36L2, PAK1, ADIRF, GOLGA8A, GATM, DSG2, PLBD1, F2RL1,
UCP2, SPRR3, FYB1, EPCAM, PODXL, PLLP, TIGAR, LAMA3, PEG3, MSH6, HELLS, MAT2A, FAIM, ASRGL1, LAMP3, PABPC3, CTSC, SFPQ, GALNT3, TFF1, IVNS1ABP, PSCA, RNF38, STXBP2, FOXF2,
IGF2BP3, GSTA1, PRPS2, FZD6, FERMT1, BHLHE41, KCNJ15, PCNA, SPINT2, FST, RNF128, PNMA1, TYMS, EGR3, TCN1, RBMS1, BARD1, LSM5, IFI16, DNAJB1, ARFGEF1, REG1A, ATG3, LGALS4, TNFAIP3,
CD93, LEPROT, PRSS3, HMGA1, INAVA, SLCO3A1, DNAJA1, ZNF281, CACNA2D3, DACH1, KLF10, PROM1, AK4, ENPP2, ZNF165, ACVR1B, ASAP1, GALNT12, CMAS, EIF5, ITGA6, HSPA8, SLC25A5, FBXL14, HAT1,
H2BC5, BMP2, MNDA, CASP2, TOX, SARAF, LAMP5, PKP2, GPNMB, MAFB, BACE2, FAM111A, CCNI, NSG1, PBLD, LMO2, CCN2, CHGB, ATF3, ERGIC2, HERC5, RBM47, AKIRIN1, FEZ2, CST1,
MFSD1, SLC2A3, NDRG1, CYP4B1, SERPINA1, HK2, CAMK2N1, ZYX, SOX9, C3orf52, EDN1, UNC45A, CLDN10, RAD51AP1, SLC16A5, FZD5, AGPS, FZD10, HSPA6, GULP1, CD200, L1CAM, KCTD12, PIP4K2C, IL1RN,
ELF1, RRM2, ANPEP, CEACAM5, GOLT1B, GLIPR1, STEAP1, SLC38A2, EIF2S3, KLF4, NANOG, SLCO4C1, WASHC3, HSPA2, SEMA6A, MID1, CEBPA, HNRNPU, FA2H, CDH1, PPCS, PCBP1, RAB21, UQCRB, AMACR,
APOLD1, EFNB2, ZBTB10, EVI2A, CDH2, LYZ, FBXO11, WWP1, SEZ6L2, YWHAZ, VPS35, TPM4, INHBA, HMGA2, IL6R, GREB1, DMAC2L, CLEC2B, KLK11, RFC4, CADM1, MUC5AC, DAXX, SMAGP, DYRK3,
PHC1, CD53, MYO1B, XRCC5, ZWINT, BRD2, TSC22D2, RCAN1, PTPRN2, STX3, CDKN1A, CPS1, MAFG, RGS1, HCK, CCT2, RNASE6, ANKRD55, CCNE2, BRCA1, NUP214, COX7B, DIAPH2, PMAIP1, MRPL18
